Organism: Homo sapiens
Source: Enrichr library LINCS L1000 Chem Pert
Set type: genes differentially expressed after treatment with a drug or compound
Resource: https://clue.io/

Up-regulated or higher (25):
- ADARB1 (adenosine deaminase RNA specific B1)
- APLP2 (amyloid beta precursor like protein 2)
- ARID4B (AT-rich interaction domain 4B)
- BASP1 (brain abundant membrane attached signal protein 1)
- COL3A1 (collagen type III alpha 1 chain)
- COL4A5 (collagen type IV alpha 5 chain)
- COL5A2 (collagen type V alpha 2 chain)
- CPS1 (carbamoyl-phosphate synthase 1)
- DHRS2 (dehydrogenase/reductase 2)
- HOXB7 (homeobox B7)
- LGR4 (leucine rich repeat containing G protein-coupled receptor 4)
- NFIB (nuclear factor I B)
- NQO1 (NAD(P)H quinone dehydrogenase 1)
- PCDH9 (protocadherin 9)
- POSTN (periostin)
- PRKAR2B (protein kinase cAMP-dependent type II regulatory subunit beta)
- PSPH (phosphoserine phosphatase)
- PTPRN2 (protein tyrosine phosphatase receptor type N2)
- RARRES1 (retinoic acid receptor responder 1)
- SOX11 (SRY-box transcription factor 11)
- TCF7L2 (transcription factor 7 like 2)
- TENT5A (terminal nucleotidyltransferase 5A)
- TFPI (tissue factor pathway inhibitor)
- TRIM2 (tripartite motif containing 2)
- UBE2J1 (ubiquitin conjugating enzyme E2 J1)

Down-regulated or lower (22):
AGTR1, AUTS2, BGN, CD58, CDKN2A, CEACAM6, COMP, CRYM, CSRP2, ECM1, H2BC8, HSPA2, ICAM1, INSIG1, LYRM1, MTSS1, NAT1, NT5DC2, PAM, PLK1, SCGB1A1, UGCG

Gene set: LJP005 BT20 3H-CYT387-0.37
